Set: amodiaquine-5747
Species: Homo sapiens
Database: Harmonizome dataset CMAP Signatures of Differentially Expressed Genes for Small Molecules
Set type: small molecule perturbation
Association: gene-small molecule associations by differential expression of gene following small molecule perturbation
Measurement: gene expression by microarray

Increased expression (100):
ABCB4, ABCG2, AGRP, AHNAK, ALDOB, ALOX12, ANKZF1, ARHGAP24, ATP10B, BTRC, C8orf44, CACNA2D2, CAPN9, CASP10, CCDC85C, CD34, CD79B, CEACAM5, CLCA1, COL9A3, CREBZF, CYBA, DCHS2, DOK1, DST,
DUSP7, DYNC1LI2, EDN1, ESR1, FAM110B, FOXG1, GAL, GALR2, GLP1R, GP5, GPR17, GRTP1, H4C6, HIVEP3, HLA-DQA1, HMGCS1, HNF1B, HPS1, HSPG2, HTR1B, INSIG1, IQSEC2, IRF2BP1, ITGB1, ITIH2,
KCNJ5, KIAA0319L, KIR3DX1, KRT32, LSS, MAP2K5, MICAL2, MS4A1, MTMR8, NAB1, NDUFA5, NF1, NOX1, NRF1, NTF3, ONECUT1, OR1G1, PAFAH2, PBX1, PDE12, PDLIM7, PHOX2A, PKNOX2, PLXNC1, PMCHL1,
PRKCA, PRR34, PRUNE2, RAB6B, RBM48, RUNX1, SLC2A11, SSX1, SYNE3, SYT17, TESPA1, TFCP2L1, TGFA, TLX2, TMEM212, TRA, TRMT9B, TSC2, TUT4, WT1-AS, ZCWPW1, ZER1, ZFX, ZNF44, ZNF639

Decreased expression (99):
C1orf115, CNNM4, SPRYD7, EAF2, FSTL3, DENND2D, PRR7, HMGB3P1, CHM, PHC1, GABPB1-IT1, FBXO2, CRY2, ANKRD40, ZNF32, CARD8, ACKR3, MAGEB2, SPATA2L, TEDC2, ZNF671, ZNF286A, RNF125, CHST8, CCRL2,
MOCS3, CYP2B7P, ZBTB39, UAP1L1, VWA1, IFNA14, SEC61A2, CYP7B1, DCAF17, ADAM15, CTSF, LRFN3, SLITRK5, ZNF768, FRS3, LPAR3, CORT, MVP, MED15, ST6GALNAC2, MON1B, TMC5, RNF44, ACBD4, ASIC3,
CDON, CGREF1, MUC3A, IKZF5, MDFI, NME5, ZFHX3, PPP1R3C, DYRK3, PID1, CYP39A1, SCAMP5, IL6, STEAP4, USP18, MCTP1, ANXA10, OR12D2, WDR19, EEF2KMT, LRP5L, IFT56, ZNF480, ALPK1, CXCL3,
ERN2, VGF, TMEM209, LDAF1, NUP62CL, CLSPN, STARD3, GNG4, ADTRP, REPS2, CYP17A1, MAPK12, ZFHX2, ADAP2, SCN9A, CLEC2B, TRIM45, EHD3, ASPSCR1, RSAD1, ABHD17B, ARHGEF1, ZNF324, MUM1
